Gene list: Rosiglitazone_NCI-H1573
Species: Homo sapiens
Database: Harmonizome dataset Tahoe Therapeutics Tahoe 100M Perturbation Atlas
Description: Rosiglitazone perturbation in NCI-H1573 cell line (Tahoe Therapeutics)
Set type: drug perturbation
Association: gene-drug perturbation associations by differential expression of gene following drug perturbation
Measurement: gene expression by RNA-seq

Increased expression (100):
- NAMPT (nicotinamide phosphoribosyltransferase)
- FAM13A (family with sequence similarity 13 member A)
- RNF145 (ring finger protein 145)
- TOP1 (DNA topoisomerase I)
- BZW1 (basic leucine zipper and W2 domains 1)
- ATP13A3 (ATPase 13A3)
- FTH1 (ferritin heavy chain 1)
- HSPA5 (heat shock protein family A (Hsp70) member 5)
- TPD52 (tumor protein D52)
- PPP2R2A (protein phosphatase 2 regulatory subunit Balpha)
- FNDC3B (fibronectin type III domain containing 3B)
- KDM6A (lysine demethylase 6A)
- HSP90AB1 (heat shock protein 90 alpha family class B member 1)
- HILPDA (hypoxia inducible lipid droplet associated)
- NCKAP1 (NCK associated protein 1)
- ANXA5 (annexin A5)
- PTPRM (protein tyrosine phosphatase receptor type M)
- RBPJ (recombination signal binding protein for immunoglobulin kappa J region)
- HNRNPU (heterogeneous nuclear ribonucleoprotein U)
- AKAP12 (A-kinase anchoring protein 12)
- SMURF1 (SMAD specific E3 ubiquitin protein ligase 1)
- RICTOR (RPTOR independent companion of MTOR complex 2)
- HELZ (helicase with zinc finger)
- ENO1 (enolase 1)
- FHIP1A (FHF complex subunit HOOK interacting protein 1A)
- HSPD1 (heat shock protein family D (Hsp60) member 1)
- UBA6 (ubiquitin like modifier activating enzyme 6)
- PTPRJ (protein tyrosine phosphatase receptor type J)
- WAC (WW domain containing adaptor with coiled-coil)
- LMO7 (LIM domain 7)
- USP3 (ubiquitin specific peptidase 3)
- ADAM17 (ADAM metallopeptidase domain 17)
- DHX15 (DEAH-box helicase 15)
- DSPP (dentin sialophosphoprotein)
- MSN (moesin)
- RAD21 (RAD21 cohesin complex component)
- ITSN2 (intersectin 2)
- UVRAG (UV radiation resistance associated)
- THSD4 (thrombospondin type 1 domain containing 4)
- NGLY1 (N-glycanase 1)
- KMT2E (lysine methyltransferase 2E (inactive))
- SEMA4B (semaphorin 4B)
- ARL8B (ARF like GTPase 8B)
- IFNGR2 (interferon gamma receptor 2)
- MATR3 (matrin 3)
- ARHGAP21 (Rho GTPase activating protein 21)
- RAB27B (RAB27B, member RAS oncogene family)
- ZNF292 (zinc finger protein 292)
- RLF (RLF zinc finger)
- RAD23B (RAD23 nucleotide excision repair protein B)
- USP9X (ubiquitin specific peptidase 9 X-linked)
- MBOAT2 (membrane bound glycerophospholipid O-acyltransferase 2)
- HNRNPA1 (heterogeneous nuclear ribonucleoprotein A1)
- CSDE1 (cold shock domain containing E1)
- YBX1 (Y-box binding protein 1)
- NUP58 (nucleoporin 58)
- NPAS2 (neuronal PAS domain protein 2)
- FBXL5 (F-box and leucine rich repeat protein 5)
- HSP90AA1 (heat shock protein 90 alpha family class A member 1)
- PDIA6 (protein disulfide isomerase family A member 6)
- HSPA9 (heat shock protein family A (Hsp70) member 9)
- SREBF2 (sterol regulatory element binding transcription factor 2)
- ZFR (zinc finger RNA binding protein)
- PPP1CB (protein phosphatase 1 catalytic subunit beta)
- RNMT (RNA guanine-7 methyltransferase)
- QKI (QKI, KH domain containing RNA binding)
- YWHAE (tyrosine 3-monooxygenase/tryptophan 5-monooxygenase activation protein epsilon)
- CAPZA2 (capping actin protein of muscle Z-line subunit alpha 2)
- GARS1 (glycyl-tRNA synthetase 1)
- MYOF (myoferlin)
- CD109 (CD109 molecule)
- BCAP31 (B cell receptor associated protein 31)
- MIER1 (MIER1 transcriptional regulator)
- EIF4B (eukaryotic translation initiation factor 4B)
- TOP2A (DNA topoisomerase II alpha)
- CCNY (cyclin Y)
- TFG (trafficking from ER to golgi regulator)
- ECT2 (epithelial cell transforming 2)
- FNBP1L (formin binding protein 1 like)
- TMEM45B (transmembrane protein 45B)
- ZFC3H1 (zinc finger C3H1-type containing)
- DYRK1A (dual specificity tyrosine phosphorylation regulated kinase 1A)
- FLNB (filamin B)
- STC1 (stanniocalcin 1)
- RNASE1 (ribonuclease A family member 1, pancreatic)
- MIMS1 (mitochondrial inner membrane structural 1)
- AMOTL1 (angiomotin like 1)
- MARF1 (meiosis regulator and mRNA stability factor 1)
- GPCPD1 (glycerophosphocholine phosphodiesterase 1)
- HIF1A (hypoxia inducible factor 1 subunit alpha)
- MSMO1 (methylsterol monooxygenase 1)
- SLMAP (sarcolemma associated protein)
- WDR45B (WD repeat domain 45B)
- UBE2O (ubiquitin conjugating enzyme E2 O)
- HNRNPDL (heterogeneous nuclear ribonucleoprotein D like)
- SPTBN1 (spectrin beta, non-erythrocytic 1)
- AGFG1 (ArfGAP with FG repeats 1)
- DNAJC5 (DnaJ heat shock protein family (Hsp40) member C5)
- KDM3A (lysine demethylase 3A)
- CXCL8 (C-X-C motif chemokine ligand 8)

Decreased expression (100):
GAPDH, EGFR, NDRG1, EGR1, TMSB10, MCL1, ARIH1, TMTC2, SEMA3C, LOC112694756, INTS6, DOCK5, TXNRD1, DDX17, JMJD1C, SLC25A37, PKM, PATJ, STAT1, GOLGB1, TBC1D22A, MT2A, AGO2, PITPNC1, PHLDA1,
GPRC5A, AKAP9, MYO1E, RPL35A, NSUN6, NABP1, BLZF1, EFNA5, ZBTB20, ANKRD12, SEC31A, RAD51B, EXT1, SLTM, DSCAM, FZR1, ACTG1, CST3, SEC61G, PPFIA1, SLC7A11, ZSWIM6, GBE1, RABGEF1, HERC4,
IFI6, P4HB, RPL37A, VOPP1, PTPRD, USP34, KIAA1217, ASH1L, HLA-B, VMP1, S100A10, RNF213, LRCH3, RPL31, HM13, MKNK2, RPS12, EYA2, HIVEP2, SLC9D1, SYAP1, B2M, SLC16A3, RALGAPA1, GPHN,
RPS29, RPS3, RPS8, KDM4C, PRKCA, P4HA1, AGAP1, ITGA2, OSMR, RPS25, FNIP1, DNAJC3, VPS13B, VCL, RPLP1, TPT1, NR4A3, RPS2, RALGAPA2, SP100, CES1, EIF2AK2, FAAH2, NR4A1, NR3C1
